CPC020 HA1E 6H-BRD-K60895275-10.0
Homo sapiens, Enrichr library LINCS L1000 Chem Pert

Set type: genes differentially expressed after treatment with a drug or compound
Resource: https://clue.io/

Up-regulated or higher (123):
- AAGAB (alpha and gamma adaptin binding protein)
- ADAMTS7 (ADAM metallopeptidase with thrombospondin type 1 motif 7)
- ADH5 (alcohol dehydrogenase 5 (class III), chi polypeptide)
- AGO2 (argonaute RISC catalytic component 2)
- AKAP8L (A-kinase anchoring protein 8 like)
- ALG12 (ALG12 alpha-1,6-mannosyltransferase)
- ANKRD36BP2 (ankyrin repeat domain 36B pseudogene 2)
- ANO1 (anoctamin 1)
- APOE (apolipoprotein E)
- ARFRP1 (ARF related protein 1)
- ARHGAP33 (Rho GTPase activating protein 33)
- ARHGAP35 (Rho GTPase activating protein 35)
- ARL4C (ARF like GTPase 4C)
- ASS1 (argininosuccinate synthase 1)
- ATG13 (autophagy related 13)
- ATN1 (atrophin 1)
- ATP2A3 (ATPase sarcoplasmic/endoplasmic reticulum Ca2+ transporting 3)
- ATP5MJ (ATP synthase membrane subunit j)
- ATP5PD (ATP synthase peripheral stalk subunit d)
- ATXN2L (ataxin 2 like)
- AURKA (aurora kinase A)
- BBX (BBX high mobility group box domain containing)
- BFSP2 (beaded filament structural protein 2)
- C5 (complement C5)
- CALU (calumenin)
- CALY (calcyon neuron specific vesicular protein)
- CASP6 (caspase 6)
- CBLB (Cbl proto-oncogene B)
- CCDC71 (coiled-coil domain containing 71)
- CCNF (cyclin F)
- CD3G (CD3 gamma subunit of T-cell receptor complex)
- CD4 (CD4 molecule)
- CD93 (CD93 molecule)
- CDH2 (cadherin 2)
- CDK13 (cyclin dependent kinase 13)
- CMPK1 (cytidine/uridine monophosphate kinase 1)
- COQ8B (coenzyme Q8B)
- CTRB2 (chymotrypsinogen B2)
- CYP51A1 (cytochrome P450 family 51 subfamily A member 1)
- DBP (D-box binding PAR bZIP transcription factor)
- DERA (deoxyribose-phosphate aldolase)
- DICER1 (dicer 1, ribonuclease III)
- DUSP7 (dual specificity phosphatase 7)
- EI24 (EI24 autophagy associated transmembrane protein)
- EID1 (EP300 interacting inhibitor of differentiation 1)
- ELAC2 (elaC ribonuclease Z 2)
- EN1 (engrailed homeobox 1)
- EPOR (erythropoietin receptor)
- ESR1 (estrogen receptor 1)
- FASTKD5 (FASTK mitochondrial RNA regulator 5)
- FBXL12 (F-box and leucine rich repeat protein 12)
- FGFR3 (fibroblast growth factor receptor 3)
- FOXC2 (forkhead box C2)
- GAPDH (glyceraldehyde-3-phosphate dehydrogenase)
- GP9 (glycoprotein IX platelet)
- GTF2E2 (general transcription factor IIE subunit 2)
- HEMK1 (HemK methyltransferase 1, mitochondrial release factors N(5)-glutamine)
- HSPH1 (heat shock protein family H (Hsp110) member 1)
- IGHM (immunoglobulin heavy constant mu)
- IPO9 (importin 9)
- ISOC1 (isochorismatase domain containing 1)
- ITGA2B (integrin subunit alpha 2b)
- ITGB4 (integrin subunit beta 4)
- KANSL2 (KAT8 regulatory NSL complex subunit 2)
- KCNK1 (potassium two pore domain channel subfamily K member 1)
- KLF3-AS1 (KLF3 antisense RNA 1)
- KLHL9 (kelch like family member 9)
- LAMC3 (laminin subunit gamma 3)
- LILRB3 (leukocyte immunoglobulin like receptor B3)
- LIMCH1 (LIM and calponin homology domains 1)
- LOC100508797
- MAP2K2 (mitogen-activated protein kinase kinase 2)
- MBNL1 (muscleblind like splicing regulator 1)
- MELK (maternal embryonic leucine zipper kinase)
- MT1G (metallothionein 1G)
- MTMR7 (myotubularin related protein 7)
- NALF2 (NALCN channel auxiliary factor 2)
- NCR3 (natural cytotoxicity triggering receptor 3)
- NFIB (nuclear factor I B)
- NIPSNAP1 (nipsnap homolog 1)
- NPEPL1 (aminopeptidase like 1)
- ODR4 (odr-4 GPCR localization factor homolog)
- OGFOD3 (2-oxoglutarate and iron dependent oxygenase domain containing 3)
- OLFML2B (olfactomedin like 2B)
- P4HA2 (prolyl 4-hydroxylase subunit alpha 2)
- PAN2 (poly(A) specific ribonuclease subunit PAN2)
- PANX1 (pannexin 1)
- PARD3 (par-3 family cell polarity regulator)
- PBX1 (PBX homeobox 1)
- PHGDH (phosphoglycerate dehydrogenase)
- PIGH (phosphatidylinositol glycan anchor biosynthesis class H)
- PKLR (pyruvate kinase L/R)
- PLSCR2 (phospholipid scramblase 2)
- PLXNA1 (plexin A1)
- PMEPA1 (prostate transmembrane protein, androgen induced 1)
- PRPF18 (pre-mRNA processing factor 18)
- PTK2B (protein tyrosine kinase 2 beta)
- PTPRF (protein tyrosine phosphatase receptor type F)
- PTPRJ (protein tyrosine phosphatase receptor type J)
- RAD50 (RAD50 double strand break repair protein)
- RASA1 (RAS p21 protein activator 1)
- REEP4 (receptor accessory protein 4)
- REEP5 (receptor accessory protein 5)
- REG1CP (regenerating family member 1 gamma, pseudogene)
- RFX1 (regulatory factor X1)
- RPA1 (replication protein A1)
- RPL18 (ribosomal protein L18)
- RREB1 (ras responsive element binding protein 1)
- SIKE1 (suppressor of IKBKE 1)
- SLC29A1 (solute carrier family 29 member 1 (Augustine blood group))
- SLC3A2 (solute carrier family 3 member 2)
- SMYD3 (SET and MYND domain containing 3)
- SPINK2 (serine peptidase inhibitor Kazal type 2)
- SSTR3 (somatostatin receptor 3)
- TAF1A (TATA-box binding protein associated factor, RNA polymerase I subunit A)
- TAF4 (TATA-box binding protein associated factor 4)
- TFDP1 (transcription factor Dp-1)
- TJAP1 (tight junction associated protein 1)
- TLCD3A (TLC domain containing 3A)
- TMEM97 (transmembrane protein 97)
- UBE2C (ubiquitin conjugating enzyme E2 C)
- USP1 (ubiquitin specific peptidase 1)
- WASHC3 (WASH complex subunit 3)

Down-regulated or lower (48):
DPM3, MVB12B, AGL, CRYBB1, TSKU, PEX1, NPAS2, CLINT1, CCL18, CPSF1, HSD17B11, FDFT1, COCH, CHRNG, RGS5, CALD1, USP6NL, AGPAT4, PSMD9, SGCB, CRBN, CALU, GADD45A, GAPVD1, PLEKHH3,
CUL9, CYSLTR2, VIPAS39, RBM34, CLXN, RAC2, APMAP, GRIN2A, SH3BP5, FFAR2, CACNB1, ADGRL4, B3GALT1, PPP6R1, ITGB3BP, AFM, PSPH, CCR2, EPHA3, TP53BP1, CENPS, MIR9-1HG, CENPM
